# CPC012 HCC515 6H-BRD-K86472598-10.0

Organism: Homo sapiens
Source: Enrichr library LINCS L1000 Chem Pert
Set type: genes differentially expressed after treatment with a drug or compound
Resource: https://clue.io/

Up-regulated or higher (123):
HSPH1 ADRA1A ANKRD36BP2 OTOF REG1CP TMEM258 XK ELAC2 COPZ1 DOCK6 AGRN KAT7 DICER1 CALCRL PRB1 AQP1 HLF ALDOB EPS8 DMWD C5 CNOT8 IL16 DYNC1LI1 NPBWR2
DTL CCDC59 HNF4G UBE3B SLC14A2 PMP22 GTF2E2 CEP68 UBQLN2 ANKRD12 HLTF RFC2 CDHR1 CFH SH3BP5 HSP90B1 CORO1A CCL17 HEBP1 MBNL1 NR4A3 BMP10 C1orf35 KNL1 RAB11B
CCL25 BSPRY ADCYAP1 LAP3 AKAP8L NREP UTP14A CNOT3 FOXC2 MIS18A CHD5 HNRNPH2 DPM2 CLN3 ITGB3 CDH3 LYRM1 EML3 CD44 CALM3 ST3GAL6 ZNF586 SLC3A2 AMZ2 PRY
IBTK NR2F6 IGHM PTPRJ COL11A2 MAU2 C11orf71 TBC1D1 LOXL1 APBA1 ITGB4 AASS CENPC EPOR CLU ARIH1 MELK CA12 PRCP LOX PNLIPRP2 KATNA1 REEP5 PPAN FNBP1
RITA1 CD81 AMT SMC1A ARHGAP28 PTK2B ERBIN EP300 BOP1 NR0B2 MIA2 CYP1A2 APOE ENSA APOBEC3A KHDRBS3 RFPL2 NR0B1 CYP51A1 RPL18 HUS1 CAPRIN1 CLDN15

Down-regulated or lower (36):
- ADAMTS7 (ADAM metallopeptidase with thrombospondin type 1 motif 7)
- COX7A2 (cytochrome c oxidase subunit 7A2)
- ATP2B1 (ATPase plasma membrane Ca2+ transporting 1)
- ATF4 (activating transcription factor 4)
- EFCAB11 (EF-hand calcium binding domain 11)
- ECPAS (Ecm29 proteasome adaptor and scaffold)
- L1CAM (L1 cell adhesion molecule)
- CTRL (chymotrypsin like)
- ATP9A (ATPase phospholipid transporting 9A)
- BHLHE40 (basic helix-loop-helix family member e40)
- COMT (catechol-O-methyltransferase)
- CASP10 (caspase 10)
- CLBA1 (clathrin binding box of aftiphilin containing 1)
- ZNF821 (zinc finger protein 821)
- CALU (calumenin)
- AGPAT1 (1-acylglycerol-3-phosphate O-acyltransferase 1)
- AKR1C1 (aldo-keto reductase family 1 member C1)
- PCM1 (pericentriolar material 1)
- CDH11 (cadherin 11)
- KEAP1 (kelch like ECH associated protein 1)
- ARHGAP19 (Rho GTPase activating protein 19)
- CYP2A7 (cytochrome P450 family 2 subfamily A member 7)
- CDKN2D (cyclin dependent kinase inhibitor 2D)
- SPAG7 (sperm associated antigen 7)
- OCM2 (oncomodulin 2)
- ATP6V0A2 (ATPase H+ transporting V0 subunit a2)
- STX4 (syntaxin 4)
- EPAS1 (endothelial PAS domain protein 1)
- CCDC33 (coiled-coil domain containing 33)
- CD33 (CD33 molecule)
- CADM4 (cell adhesion molecule 4)
- ACTR5 (actin related protein 5)
- CNTNAP1 (contactin associated protein 1)
- CACNB1 (calcium voltage-gated channel auxiliary subunit beta 1)
- ASMT (acetylserotonin O-methyltransferase)
- DLK2 (delta like non-canonical Notch ligand 2)
